Glycine-2000 mg/kg in CMC-Rat-Kidney-3d
Rattus norvegicus, Enrichr library DrugMatrix

Set type: genes differentially expressed in rat or human cells and tissues after a compound
Resource: https://ntp.niehs.nih.gov/drugmatrix/

Up-regulated or higher (328):
Aadat Abcb6 Abhd14a Acadl Acat1 Adnp Auh Ahcy Aldh6a1 Amacr Anapc11 Ankrd13c Ankrd37 Ankrd46 Anpep Anxa1 Arf4 Arf5 Arl6ip5 Atp1b1 Atp5f1c Atp5f1d Atp5mc1 Atp5mc2 Atp5po
Atp6v0b Azi2 B3galnt1 Babam2 Bbs2 Bcap31 Bdh2 Bkgd Bola1 Bola3 Brk1 Brox Btf3 C18h18orf32 C1galt1c1 C1h11orf58 C1h9orf85 C5h1orf174 C5h1orf210 Ca2 Calml4 Cbr4 Ccdc126 Ccl6 Cct2
Cd302 Cdc50a Cdo1 Cfap20 Chd1l Churc1 Ciao2a Ciao2b Cisd1 Cmbl Cmpk1 Cndp1 Cnn3 Commd6 Cox14 Cox5a Cox7b Crb3 Cryz Cstb Cth Ctsd Ctsh Cul3 Decr1
Dlg1 Dnaja2 Dnpep Dstn Dus1l Dusp11 Echdc2 Echs1 Eci3 Eef1b2 Eif2s2 Eif4a1 Eif5 Emb Emc2 Emc3 Enpep Ephx2 Erlin1 Ethe1 Exosc4 Exosc5 Fahd2a Fam120a Fam76a
Fbp1 Fbxl5 Fbxo22 Fbxo9 Fbxw5 Fgf9 Fmo3 Folr1 Fuom Fxyd2 G0s2 Gal Galnt11 Gamt Gchfr Gclm Gdi2 Ggh Glrx3 Glul Glyatl2 Gng13 Gnmt Gnpnat1 Grhpr
Grpel1 Gsr Hacl1 Hadhb Hao2 Hdip1 Herpud1 Higd2a Hikeshi Hmgb1 Hsd17b10 Hspa8 Iah1 Il33 Ilk Inmt Irf7 Itm2c Ivd Jagn1 Kgd4 Klk1b3 Krcc1 Kti12 Lactb2
Lcp1 Ldhal1 LOC100910973 LOC103690178 LOC302085 LOC494529 LOC690109 Ltap1 Lypla1 Lyz2 Macrod1 Mat2b Mccc1 Mcee Med21 Mgp Mgst1 Mif Mpc1 Mrpl16 Mrpl28 Mrpl32 Mrpl41 Mrpl53 Mrpl9
Mrps23 Mrps33 Mrps35 Mrps5 Mrps7 Msrb1 Mtmr6 Mtx2 Nae1 Nat8f3 Naxd Ncbp1 Ndfip1 Ndufa10l1 Ndufb11 Ndufb8 Ndufs2 Ndufs6 Nfe2l2 Nherf1 Nifk Nlgn2 Nr1d2 Nr1h3 Ntmt1
Nubp1 Nudt14 Oas1k Osgin1 P4hb Pabir1 Pacc1 Pah Pbld1 Pccb Pdcd2 Pdcd6 Pdcd6ip Pef1 Pex39 Pfdn1 Pfdn2 Pfdn5 Pgcka1 Phb2 Pisd Plac8 Plpbp Pold4 Polr2g
Pop5 Ppfia4 Ppp1ca Ppp1cb Ppp1r1a Ppp1r1b Ppp1r36 Prdx2 Prss8 Psma2 Psma6 Psmb10 Psmb4 Psmc2 Psme1 Ptcd3 Rab11a Rab29 Rab5if Ran Rap1gap Rbp1 Rfk Rhoc Rida
Rnh1 Rpl13a Rpl23 Rpl39 Rps10 Rps17 Rpsa S100a16 S100a4 Sar1b Scoc Sdhb Sdhd Selenof Selenoh Selenow Sephs2 Serf2 Sft2d1 Sirt7 Skic8 Slc22a1 Slc25a10 Slc2a5 Slc3a1
Slc7a12 Slco1a1 Slco1a8 Smagp Snn Ssc4d Suclg1 Sult1c2a Tagln2 Tarbp2 Tbca Tbce Tceal9 Tfam Tff3 Thnsl2 Timm10 Timm13 Timm23 Tm9sf2 Tmed2 Tmed7 Tmem11 Tmem116 Tmem14c
Tmem205 Tmem208 Tmem223 Tmlhe Tmt1a Tpd52l2 Trir Tsen34 Tspan12 Tspan8 Txn1 Txndc12 Tyrobp Ube2b Ube2e2 Ubl3 Umod Uqcrc2 Uqcrh Usp18 Usp3 Vmp1 Washc3 Wfdc2 Yipf1
Yrdc Zfp36l2 Zfyve21

Down-regulated or lower (272):
Akr7a3, Odc1, Fbln5, Bag6, Gstt3, Rps6, Rps20, Clpx, Krt7, Cx3cl1, Mbd3, Lamp1, Wsb2, C1qbp, Nipsnap1, Rnf19a, Ldha, Degs1, Spcs3, Calm3, Plcg1, Rab17, C13h1orf115, Fh, Mtarc2,
Eif4g2, Pck1, Hmga2, Sparc, Msmo1, Ndufb5, Epcam, Slc45a3, Slc25a30, Trak1, Fam107b, Acd, Hbs1l, Ddx27, Smad5, Furin, Cd63, G6pc1, Etnk1, Grn, Ybx1, Ccdc47, Coq7, Thap4, Haao,
Pcolce, Kank1, Tfrc, Tpm2, Samm50, Psmd2, Dalrd3, Cox19, Vdac3, Dst, Psph, Calb1, Dhrs1, Slc22a18, Gstp1, Wbp2, Tmpo, Rpl10a, Map4k3, Efr3a, Ndufaf8, Cisd3, Ppp2ca, Spp2, Apoe,
Rpl29, Rb1, Prph, Hectd1, Slc25a3, Trappc2, Kcna2, Tpcn1, Cyp2e1, RGD1561181, Anapc5, Tacr1, Tnni3, Nme2, Psat1, Apoo, Acss2, Acta2, Igfbp5, Ldhb, Ndufa5, Apcs, Acsm2, Tpt1, Khk,
Kmt5a, Cfl1, Ccn2, Pttg1ip, St3gal6, Ak4, Acsl4, Zeb1, Sgta, Acy1, Slc29a3, Ola1, Os9, Mpst, Lrp2, Manba, Ap3m1, Rps3a, Pecr, Bmal1, Mpnd, Xylb, Sptbn1, Abhd17c, Rpl6,
Pklr, Hmgn1, Btg2, Akr1a1, Rin2, Bckdk, Dusp3, Arl2bp, Taldo1, Rtl8a, Canx, Tmed9, Cuta, Eps8, Acadm, Coa5, Puf60, Grem1, Rraga, Tmem51, LOC685548, Ezr, Arl8b, Snrpel1, Sft2d2,
Sod1, Immt, Pitpnb, Pgk1, Cotl1, Gclc, Atp6v1a, Slc4a4, Klc1, Fos, Xpo7, Mdh2, Dpp4, Slc22a12, Gatm, Slc22a2, Gars1, Atp6ap2, Sec11a, Anp32a, Irf2bpl, Tcp1, Retsat, Aifm1, Ivns1abp,
Dao, Tpm4, Cyb5a, Tsc22d1, Ube2z, Slc6a8, Prodh2, Pgam1, Hnrnpk, Defb1, Erp29, Snw1, Fam20c, Rps8, Sert1, Plekha1, Ppfibp1, Nedd8, Septin4, Ndufb10, Flna, Atp2b1, Sumo3, Hspa5, Ap2m1,
Micos10, Lypla2, Lrpap1, Tubb5, Copz1, RT1-Da, RGD1564906, Slc19a1, C17h6orf62-ps1, Banf1, Plau, Glod5, Nme1, Tmed10, Palm2akap2, Depp1, Ndrg1, Hnrnpm, Pts, Psmg1, Fads1, Cnpy3, Cyp51, Cxxc5, Slc16a1,
Skap2, Cib1, Stat3, Atp6v1f, Mrps16, Pmvk, Dpp7, Maf, Mgat3, Pnp, Alas2, Sub1, Vdac2, Tardbp, Tubb4b, Tagln, Dek, Hif1a, Ddc, Id2, Copb2, Ybx3, Tgm2, Zfp36l1, Atp5f1a,
Atp5mc3, Upb1, Tnc, Cyp4a8, Sypl1, Ddit4l, Rpl32, Popdc2, Gadd45a, Nrep, Psma4, Rpl12, Mrps24, Rpl21, Stmn1, Ccng1, Pnrc1, Rps15, Hrg, Mrfap1, Cryab, Tst
